# Fhl2 Deficiency mouse GSE10902 sample 623

Organism: Mus musculus
Source: Enrichr library Gene Perturbations from GEO
Set type: genes differentially expressed after knockdown, knockout, mutation or overexpression of the named gene
Resource: http://www.ncbi.nlm.nih.gov/geo/

Up-regulated or higher (321):
Bscl2, P2ry6, Mest, Galnt9, Col23a1, Zmat3, Echdc2, Bicc1, Prrg3, Tmem223, Anxa8, Fgfbp3, Cpz, Ackr3, Itm2a, Crip1, Ramp2, Hoxd9, Col27a1, Gm4983, Ptx3, Adamts15, Pcsk6, Tek, Smoc1,
Egr2, Arxes2, Camk2n2, Lrp4, 2900026A02Rik, Nrk, Lysmd2, Ephx1, Usp11, Steap4, Adgrg6, Mmp23, Ednra, Cap1, Dnm3os, Arxes1, A730054J21Rik, Stard8, Prrx2, Cd55, Slc19a2, Egfl6, Tox, Notch1, Pcdh19,
Ldhb, Irx3, Adam12, Dlk1, Pamr1, Reck, Mn1, Ltbp2, Flrt2, Btg2, Kazald1, Pde5a, Srpx, Cnmd, Podxl2, Sod3, Col15a1, AI464131, Fgf18, Fxyd6, Osr2, Cdkn1a, Ifitm10, Prss35, Anpep,
Ccng1, Jag1, Srpx2, Rab32, Rtl3, Adam33, Prelp, Efnb1, Smim48, Crlf1, Nqo1, Penk, Efnb3, Ndn, Igf1, Zfp862-ps, Wnt4, Aspn, Bmp4, Zfp36, Blvrb, Mgll, Sfrp2, Kctd15, Osr1,
Bmyc, Pcdh18, Tlr1, Tex15, Tenm4, Fmo1, Mme, Igf2, Scara3, Pdgfrl, Svip, Dcxr, Serpine2, Gpr155, Cdh11, Ntn1, Naprt, Samd5, Cd59a, Pappa, Scara5, A930035D04Rik, Olfm2, Adamtsl4, Cxcl1,
Card10, Dmrta2, Ism1, Egflam, Plagl1, Nmnat2, Cd248, H19, BC023969, Sec16b, Slc7a2, Tmem121, Ppp1r26, Thsd4, Atp9a, Xist, B830012L14Rik, Psrc1, Wnt2, Olfml1, Zfp979, Rtl6, Fas, Zcchc3, Ccn3,
Mirg, Epha3, Cacna1g, Rpl39l, Ly6h, Rab40b, Adam23, Lama4, Pdlim4, Tafa5, Clec3b, Slc22a23, Adcy1, Efhc1, Tmem87a, Nrbp2, Gas7, Sh3d19, Mt2, Slc16a9, Elobl, P2ry10b, Uggt2, Tmem26, Adamdec1,
Pianp, Eda2r, Sncaip, Cox6b2, Sgcd, BB319198, Pdgfra, Scg2, Foxd1, Serpina3n, Agtr2, Six1, Limch1, Tmc4, Rbm45, Sulf2, B4galt4, Col8a2, Fos, Adamtsl1, Plaat3, Isyna1, Iqgap2, AI506816, Igdcc4,
Miso1, Tmem178, Zfand1, Ltbp4, Rian, Ppp1r3c, Scn1b, Cygb, 2200002D01Rik, Snord47, Ebf3, Lmcd1, Rpl22l1, Cdh26, Fbn2, Celf5, Rarres1, Pabir2, Tfap2a, Nap1l3, Hddc3, Trp53inp1, Ifi202b, Fndc10, Tcf7l2,
Hebp1, Kank4, Fzd4, Bmper, Col2a1, Slc38a6, Meg3, Ccno, Itgbl1, Avpr1a, Matn4, Mkx, Plac1, Bnc1, Eln, Arhgap20, Hdgfl3, Smoc2, Pir, AW551984, Btbd6, Ifitm1, Lgr5, Ogn, C1qtnf3,
Ranbp6, 5830408B19Rik, Lum, Stox2, Emb, Prxl2b, F630007L15Rik, Cthrc1, Pierce1, Dpep1, 5430421B17, Tfpi, Fat4, Ccn5, Slit2, Dock10, Clec11a, AI956758, Cdo1, Prr16, Tgfb3, Has2, Pltp, Tm7sf2, Sbspon,
Cyp2c55, Syndig1, Epyc, Zfp36l1, Fosb, Pth1r, Prokr1, Igfbp2, Slc66a3, Fxyd1, Clybl, 1110006E14RIK, Xlr3b, P3h3, Fmod, Ahr, Exoc4, Hoxa2, Gpc3, 2410006H16Rik, Meox1, Il3ra, Col18a1, Cd200, Prkg1,
Rspo1, Igfbp4, Cebpa, Tril, Klf4, Mfap5, Lrrc17, Klf2, Bdh1, P4ha3, Arf2, Dapk1, Smarca1, P3h2, LOC100503966, Csrp2, Fhip1a, Frem1, Pgm5, Lrrn3, Srsf12

Down-regulated or lower (279):
1200015M12Rik, 1700009N14Rik, 3110039M20Rik, 3110040M04Rik, 3930401B19Rik, 4930486L24Rik, 4930503L19Rik, 9130008F23Rik, A130040M12Rik, A130064L14RIK, Acot7, Actg2, Actr3b, Adamtsl3, Adcy7, Adrb1, Akr1c14, Aldh1a2, Alox5ap, Ampd3, Ang, Ankrd1, Apol9b, Arl4c, B230214O09Rik,
Bach2, BC028528, Bdnf, Brinp3, Bst2, C1qtnf12, Ca8, Capn6, Casp4, Ccbe1, Ccdc68, Ccl2, Ccl5, Ccnd1, Cd24a, Cd38, Cda, Cdk18, Cdkn2a, Cela1, Ch25h, Chchd10, Clca1, Clic4, Cndp2,
Cnn1, Crct1, Csrp1, Cst6, Cth, Ctla2a, Ctla2b, Ctnna2, Cxcl10, Cyp39a1, Dach2, Ddx3y, Dgkh, Dgkk, Dpt, Dpysl3, Dtna, Dubr, Dusp14, Dusp4, E430024C06RIK, Ecscr, Efemp1, Elovl4, Eno3,
Enpp5, Hlf, Ereg, Errfi1, F11r, Fblim1, Fhl2, Fhod3, Filip1l, Fmnl3, Foxg1, Frmd4a, Frzb, Gadd45a, Gap43, Gata3, Gbp10, Gbp2, Gbp3, Gbp6, Gbp7, Gch1, Gdpd1, Gem, Gm14399,
GM20309, Gng11, Gng2, Gpnmb, Gpr176, Gprc5a, Gvin1, Gzmd, Gzme, H4c8, Hand2, Hbegf, Helz2, Hmga1b, Hmga2-ps1, Hmgn5, Homer1, Hoxb6, Hoxb9, Hoxc4, Hoxc5, Hoxc6, Hoxc8, Hoxc9, Hspb6,
Hspg2, Ica1, Iffo2, Ifi203, Ifi205, Ifi211, Ifi27l2a, Ifi44, Ifi47, Ifih1, Ifit1, Ifit2, Ifit3, Igtp, Iigp1, Il15, Ildr2, Irf7, Irgm1, Isg15, Ivns1abp, Kcna5, Kcnab1, Kcnh2, Khdrbs3,
Klhl2, Krt19, Lama2, Lbh, Ldb2, Lgals3, Lgi2, Lhx9, LOC100504949, Lratd2, Ly75, Fez1, Mad2l2, Maff, Mageh1, Manba, Mcam, Mcpt8, Mcub, Mfap3l, Mlkl, Mmd, Mmp3, Mndal, Mogat2,
Ms4a4d, Mtss2, Myo7a, Net1, Nherf1, Nlrc5, Nnat, Nnmt, Nrn1, Oas1a, Oasl1, Oasl2, Opcml, Parp8, Pclaf, Pcolce2, Pde8b, Pdgfd, Phf11d, Pkia, Plac8, Plekho1, Plscr2, Prkag2, Prkg2,
Prkx, Prl2c2, Ptger4, Pgf, Ptprz1, Pttg1, Qpct, Raet1a, Rarb, Rassf6, Rbpms2, Rcan2, Cck, Rnf128, Rnf19b, Rpp25, Rps4l, Rsad2, Rtp4, Sacs, Sap30, Scarb2, Sema3e, Serpinb9, Serpinb9b,
Sgms2, Spp1, Shroom2, Siglecg, Sinhcaf, Sipa1l2, Slc14a1, Slc25a23, Slc25a33, Slc6a15, Slfn2, Slfn8, Snx24, Sorcs2, Xdh, Spata13, Spon2, Sprr1a, Sprr2k, Stbd1, Steap1, Stk25, Stmn4, Styk1, Syt11,
Sytl2, Tac1, Tagln, Tdrkh, Tes, Tgm2, Thbd, Thbs2, Tinagl1, Tnk2, Tnnt2, Trim30a, Tshz1, Tslp, Tspan2, Tspan5, Tspo, Ttll7, Tubb3, Tuft1, Uchl1, Uqcr10, Usp18, Vdr, Wasf1,
Zbtb18, Zcchc18, Zfp146, Zfp7

Study: GSE10902
